Organism: Homo sapiens
Source: Harmonizome dataset LINCS L1000 CMAP Signatures of Differentially Expressed Genes for Small Molecules
Set type: small molecule perturbation
Association: gene-small molecule associations by differential expression of gene following small molecule perturbation
Measurement: gene expression by L1000 assay

Increased expression (39):
COQ8A, FHL1, C3, CAMK2N1, SLC4A4, CAPG, ADRB2, KIF5C, EREG, SERPINE2, F3, GLUL, TNFSF10, SOAT1, FLNA, HEG1, SAT1, CCL19, KRT14, KRT15, PEX11A, GADD45B, CKB, PLAC8, EFEMP1,
RBM47, CPD, FAM13A, MXRA7, TGFB1, MAOA, NXN, EMP3, GDF15, PEG10, STXBP2, S100A10, DSP, MARCKS

Decreased expression (38):
1060P11.3, ADIRF, ASS1, CD200, CHGB, CLGN, COL11A1, CXCL14, CXCL8, ERAP2, ESR1, FAR2, FKBP14, GFOD1, ICA1, IL6ST, LAMA3, LAMP5, LOC100505650, MX1, MYO5C, NFKBIA, NPTX2, PDGFA, PIP,
PSPH, PTPRN2, REG1A, RNASET2, SLC38A1, SNAP25, SPINT2, ST6GALNAC2, SYT1, TCN1, TDO2, TNFSF4, UCHL1

Gene set: BRD-K57282030_JW-7-24-1_HS578T_3_h_0.04_um
